Organism: Homo sapiens
Source: Enrichr library LINCS L1000 Chem Pert
Set type: genes differentially expressed after treatment with a drug or compound
Resource: https://clue.io/

Up-regulated or higher (146):
- ABCA1 (ATP binding cassette subfamily A member 1)
- ABCA5 (ATP binding cassette subfamily A member 5)
- ABCA6 (ATP binding cassette subfamily A member 6)
- ACTL7A (actin like 7A)
- ADAM23 (ADAM metallopeptidase domain 23)
- ADCY2 (adenylate cyclase 2)
- ADCYAP1 (adenylate cyclase activating polypeptide 1)
- ADH5 (alcohol dehydrogenase 5 (class III), chi polypeptide)
- AFAP1 (actin filament associated protein 1)
- AKR1A1 (aldo-keto reductase family 1 member A1)
- AKR1B1 (aldo-keto reductase family 1 member B)
- ALG12 (ALG12 alpha-1,6-mannosyltransferase)
- ALPG (alkaline phosphatase, germ cell)
- ALX3 (ALX homeobox 3)
- AMACR (alpha-methylacyl-CoA racemase)
- ANGPT2 (angiopoietin 2)
- ANKRD12 (ankyrin repeat domain 12)
- ANP32A (acidic nuclear phosphoprotein 32 family member A)
- AP2S1 (adaptor related protein complex 2 subunit sigma 1)
- APEH (acylaminoacyl-peptide hydrolase)
- APOB (apolipoprotein B)
- APOE (apolipoprotein E)
- ARF6 (ARF GTPase 6)
- ASRGL1 (asparaginase and isoaspartyl peptidase 1)
- ATP2B1 (ATPase plasma membrane Ca2+ transporting 1)
- AURKA (aurora kinase A)
- BAX (BCL2 associated X, apoptosis regulator)
- BNC2 (basonuclin zinc finger protein 2)
- BTG1 (BTG anti-proliferation factor 1)
- BTN3A2 (butyrophilin subfamily 3 member A2)
- C2CD3 (C2 domain containing 3 centriole elongation regulator)
- C5 (complement C5)
- CA4 (carbonic anhydrase 4)
- CACNA1D (calcium voltage-gated channel subunit alpha1 D)
- CAPRIN1 (cell cycle associated protein 1)
- CASKIN2 (CASK interacting protein 2)
- CBLL1 (Cbl proto-oncogene like 1)
- CBX3 (chromobox 3)
- CCDC144A (coiled-coil domain containing 144A)
- CCDC85B (coiled-coil domain containing 85B)
- CCL25 (C-C motif chemokine ligand 25)
- CCR3 (C-C motif chemokine receptor 3)
- CCR9 (C-C motif chemokine receptor 9)
- CD209 (CD209 molecule)
- CD81 (CD81 molecule)
- CDH3 (cadherin 3)
- CDHR1 (cadherin related family member 1)
- CEP76 (centrosomal protein 76)
- CFH (complement factor H)
- CGGBP1 (CGG triplet repeat binding protein 1)
- CLASP2 (cytoplasmic linker associated protein 2)
- CLDN7 (claudin 7)
- CLN3 (CLN3 lysosomal/endosomal transmembrane protein, battenin)
- CLOCK (clock circadian regulator)
- CNKSR1 (connector enhancer of kinase suppressor of Ras 1)
- COL1A1 (collagen type I alpha 1 chain)
- CPA4 (carboxypeptidase A4)
- CPD (carboxypeptidase D)
- CRY2 (cryptochrome circadian regulator 2)
- CSF3R (colony stimulating factor 3 receptor)
- CTF1 (cardiotrophin 1)
- CTNS (cystinosin, lysosomal cystine transporter)
- CTRB2 (chymotrypsinogen B2)
- DACT1 (dishevelled binding antagonist of beta catenin 1)
- DICER1 (dicer 1, ribonuclease III)
- DPM2 (dolichyl-phosphate mannosyltransferase subunit 2, regulatory)
- DTL (denticleless E3 ubiquitin protein ligase adapter)
- DYNC2LI1 (dynein cytoplasmic 2 light intermediate chain 1)
- EDA (ectodysplasin A)
- EIF3A (eukaryotic translation initiation factor 3 subunit A)
- ELP4 (elongator acetyltransferase complex subunit 4)
- EMC7 (ER membrane protein complex subunit 7)
- EP300 (EP300 lysine acetyltransferase)
- EPHA3 (EPH receptor A3)
- EPOR (erythropoietin receptor)
- EPS8 (EGFR pathway substrate 8, signaling adaptor)
- ERLIN1 (ER lipid raft associated 1)
- ESR1 (estrogen receptor 1)
- FAM149B1 (family with sequence similarity 149 member B1)
- FAM168B (family with sequence similarity 168 member B)
- FBXO9 (F-box protein 9)
- FOXRED2 (FAD dependent oxidoreductase domain containing 2)
- FRS2 (fibroblast growth factor receptor substrate 2)
- FZD2 (frizzled class receptor 2)
- GABRA3 (gamma-aminobutyric acid type A receptor subunit alpha3)
- GAPDH (glyceraldehyde-3-phosphate dehydrogenase)
- GHR (growth hormone receptor)
- GLRX (glutaredoxin)
- GPER1 (G protein-coupled estrogen receptor 1)
- GREM2 (gremlin 2, DAN family BMP antagonist)
- GTF2F1 (general transcription factor IIF subunit 1)
- GUF1 (GTP binding elongation factor GUF1)
- GYS1 (glycogen synthase 1)
- HDAC6 (histone deacetylase 6)
- HDGFL3 (HDGF like 3)
- HLA-C (major histocompatibility complex, class I, C)
- HNF4G (hepatocyte nuclear factor 4 gamma)
- HNRNPDL (heterogeneous nuclear ribonucleoprotein D like)
- HSD17B11 (hydroxysteroid 17-beta dehydrogenase 11)
- HSPH1 (heat shock protein family H (Hsp110) member 1)
- IFT122 (intraflagellar transport 122)
- IGHM (immunoglobulin heavy constant mu)
- IMPG1 (interphotoreceptor matrix proteoglycan 1)
- IPPK (inositol-pentakisphosphate 2-kinase)
- ITGA2B (integrin subunit alpha 2b)
- ITGB3 (integrin subunit beta 3)
- KCNF1 (potassium voltage-gated channel modifier subfamily F member 1)
- KLHL27 (kelch like family member 27)
- LEPR (leptin receptor)
- LOXL1 (lysyl oxidase like 1)
- MBNL2 (muscleblind like splicing regulator 2)
- MELK (maternal embryonic leucine zipper kinase)
- MISP (mitotic spindle positioning)
- MTMR7 (myotubularin related protein 7)
- NKAPD1 (NKAP domain containing 1)
- NPBWR2 (neuropeptides B and W receptor 2)
- NR2F6 (nuclear receptor subfamily 2 group F member 6)
- NTRK2 (neurotrophic receptor tyrosine kinase 2)
- PAX4 (paired box 4)
- PHKB (phosphorylase kinase regulatory subunit beta)
- PKP3 (plakophilin 3)
- PLA2G2E (phospholipase A2 group IIE)
- PLCE1 (phospholipase C epsilon 1)
- PLS1 (plastin 1)
- PMAIP1 (phorbol-12-myristate-13-acetate-induced protein 1)
- PMP22 (peripheral myelin protein 22)
- PMPCA (peptidase, mitochondrial processing subunit alpha)
- PNLIPRP2 (pancreatic lipase related protein 2 (gene/pseudogene))
- POU5F1P4 (POU class 5 homeobox 1 pseudogene 4)
- PRPSAP2 (phosphoribosyl pyrophosphate synthetase associated protein 2)
- PSMD10 (proteasome 26S subunit, non-ATPase 10)
- PTK2B (protein tyrosine kinase 2 beta)
- RBM15B (RNA binding motif protein 15B)
- RHOV (ras homolog family member V)
- RTCB (RNA 2',3'-cyclic phosphate and 5'-OH ligase)
- SMC1A (structural maintenance of chromosomes 1A)
- ST3GAL6 (ST3 beta-galactoside alpha-2,3-sialyltransferase 6)
- SULT1E1 (sulfotransferase family 1E member 1)
- SYNGR3 (synaptogyrin 3)
- TANK (TRAF family member associated NFKB activator)
- TMEM258 (transmembrane protein 258)
- UBE2C (ubiquitin conjugating enzyme E2 C)
- UNC93B1 (unc-93B1 regulator of TLR signaling)
- UTP14A (UTP14A small subunit processome component)
- VWA7 (von Willebrand factor A domain containing 7)
- WASHC3 (WASH complex subunit 3)

Down-regulated or lower (108):
ACO2 ACOX1 ADCY2 ADGRE3 ADGRE5 AKT1 AOAH APOC2 APOOL APRT ARID5B ARL4D ASGR2 ASPH ATP2C1 ATP5MJ ATP5PB B4GALT7 BAD BCLAF1 BRD4 C11orf71 C14orf93 CALR CCDC59
CCDC88A CCL18 CCL22 CCNP CCT8L2 CCZ1 CD52 CEP135 CEP57 CHL1 CHRNA4 CMA1 CNOT6 CNPY2 CPSF7 CRYZ CSGALNACT2 CTAG2 CTNNA1 CXCR5 CYP1A1 DCAF8 DHRS2 DNAH9 DNASE1L1
DPYD EPRS1 ETV5 FAM13A FIRRM FLAD1 FLJ11292 FNDC4 GRM5 H2BC5 HBS1L HMOX1 IFT74 IKBKE KCND3 KCTD5 KLHL22 KLK13 LHCGR LYRM1 MAPKAPK2 MCUR1 NFATC4 NPEPL1 NPR1
NPY4R NQO2 NTRK2 OR10J1 OXCT1 P2RY2 PIK3R3 PLXNA1 POP4 PSMC6 PUM2 PXN RADX RECK REEP4 RGS2 RPA1 RREB1 SGCB SIKE1 SLC22A1 SOX11 SPINK2 SRC TAF6
TMED10 TSKU XBP1 ZMYM2 ZNF821 ZNF862 ZSCAN18 ZSCAN2

Gene set: CPC001 HA1E 24H-arp 101-10.0
